# TAK-733_NCI-H2347

Organism: Homo sapiens
Source: Harmonizome dataset Tahoe Therapeutics Tahoe 100M Perturbation Atlas
Set type: drug perturbation
Association: gene-drug perturbation associations by differential expression of gene following drug perturbation
Measurement: gene expression by RNA-seq

TAK-733 perturbation in NCI-H2347 cell line (Tahoe Therapeutics)

Increased expression (100):
- FN1 (fibronectin 1)
- PABPC1 (poly(A) binding protein cytoplasmic 1)
- MYH9 (myosin heavy chain 9)
- PLEC (plectin)
- EXT1 (exostosin glycosyltransferase 1)
- EEF2 (eukaryotic translation elongation factor 2)
- NDRG1 (N-myc downstream regulated 1)
- HSP90AA1 (heat shock protein 90 alpha family class A member 1)
- VEGFA (vascular endothelial growth factor A)
- TRIO (trio Rho guanine nucleotide exchange factor)
- HSP90AB1 (heat shock protein 90 alpha family class B member 1)
- BHLHE40 (basic helix-loop-helix family member e40)
- APLP2 (amyloid beta precursor like protein 2)
- HSPA8 (heat shock protein family A (Hsp70) member 8)
- DCBLD2 (discoidin, CUB and LCCL domain containing 2)
- HNRNPA1 (heterogeneous nuclear ribonucleoprotein A1)
- LAMC2 (laminin subunit gamma 2)
- ABTB2 (ankyrin repeat and BTB domain containing 2)
- ARRDC3 (arrestin domain containing 3)
- HUWE1 (HECT, UBA and WWE domain containing E3 ubiquitin protein ligase 1)
- HSP90B1 (heat shock protein 90 beta family member 1)
- SAMD4A (sterile alpha motif domain containing 4A)
- RUNX1 (RUNX family transcription factor 1)
- ZSWIM6 (zinc finger SWIM-type containing 6)
- EEF1A1 (eukaryotic translation elongation factor 1 alpha 1)
- NAV2 (neuron navigator 2)
- MACF1 (microtubule actin crosslinking factor 1)
- SMAD3 (SMAD family member 3)
- HIVEP2 (HIVEP zinc finger 2)
- MAL2 (mal, T cell differentiation protein 2)
- BRD2 (bromodomain containing 2)
- FLNA (filamin A)
- PRRC2C (proline rich coiled-coil 2C)
- MSN (moesin)
- NR3C1 (nuclear receptor subfamily 3 group C member 1)
- ABL2 (ABL proto-oncogene 2, non-receptor tyrosine kinase)
- GBE1 (1,4-alpha-glucan branching enzyme 1)
- DSPP (dentin sialophosphoprotein)
- HNRNPH1 (heterogeneous nuclear ribonucleoprotein H1)
- APP (amyloid beta precursor protein)
- CD109 (CD109 molecule)
- GRB10 (growth factor receptor bound protein 10)
- KIAA1217 (KIAA1217)
- ALCAM (activated leukocyte cell adhesion molecule)
- PPARD (peroxisome proliferator activated receptor delta)
- NEDD4L (NEDD4 like E3 ubiquitin protein ligase)
- MYOF (myoferlin)
- FLNB (filamin B)
- FHIT (fragile histidine triad diadenosine triphosphatase)
- ANXA2 (annexin A2)
- ITGA2 (integrin subunit alpha 2)
- TPM3 (tropomyosin 3)
- SGMS2 (sphingomyelin synthase 2)
- SPTBN1 (spectrin beta, non-erythrocytic 1)
- CSNK1A1 (casein kinase 1 alpha 1)
- IL6ST (interleukin 6 cytokine family signal transducer)
- DAPP1 (dual adaptor of phosphotyrosine and 3-phosphoinositides 1)
- DYNC1H1 (dynein cytoplasmic 1 heavy chain 1)
- DSCAM (DS cell adhesion molecule)
- SQSTM1 (sequestosome 1)
- TNIP1 (TNFAIP3 interacting protein 1)
- RPL3 (ribosomal protein L3)
- LOC112694756 (uncharaterized LOC112694756)
- TXNRD1 (thioredoxin reductase 1)
- ADAR (adenosine deaminase RNA specific)
- CTSB (cathepsin B)
- PKM (pyruvate kinase M1/2)
- GLS2 (glutaminase 2)
- LAMC1 (laminin subunit gamma 1)
- PALLD (palladin, cytoskeletal associated protein)
- USP9X (ubiquitin specific peptidase 9 X-linked)
- GALNT2 (polypeptide N-acetylgalactosaminyltransferase 2)
- FHIP1A (FHF complex subunit HOOK interacting protein 1A)
- WNK1 (WNK lysine deficient protein kinase 1)
- PGBD5 (piggyBac transposable element derived 5)
- HNRNPA2B1 (heterogeneous nuclear ribonucleoprotein A2/B1)
- UBE2E2 (ubiquitin conjugating enzyme E2 E2)
- RAB7A (RAB7A, member RAS oncogene family)
- CTBP2 (C-terminal binding protein 2)
- SEPTIN9 (septin 9)
- PPP1R15A (protein phosphatase 1 regulatory subunit 15A)
- NFKB1 (nuclear factor kappa B subunit 1)
- PTK2 (protein tyrosine kinase 2)
- EGR1 (early growth response 1)
- CD44 (CD44 molecule (IN blood group))
- DNAJC5 (DnaJ heat shock protein family (Hsp40) member C5)
- INTS6 (integrator complex subunit 6)
- SPTAN1 (spectrin alpha, non-erythrocytic 1)
- ATP2A2 (ATPase sarcoplasmic/endoplasmic reticulum Ca2+ transporting 2)
- DST (dystonin)
- KRT8 (keratin 8)
- NR3C2 (nuclear receptor subfamily 3 group C member 2)
- GRAMD2B (GRAM domain containing 2B)
- TJP1 (tight junction protein 1)
- GPC6 (glypican 6)
- CANX (calnexin)
- HNRNPC (heterogeneous nuclear ribonucleoprotein C)
- TIPARP (TCDD inducible poly(ADP-ribose) polymerase)
- TUFT1 (tuftelin 1)
- PUM1 (pumilio RNA binding family member 1)

Decreased expression (100):
- PTMA (prothymosin alpha)
- TMSB10 (thymosin beta 10)
- ERO1A (endoplasmic reticulum oxidoreductase 1 alpha)
- GAPDH (glyceraldehyde-3-phosphate dehydrogenase)
- S100A6 (S100 calcium binding protein A6)
- FTL (ferritin light chain)
- TPT1 (tumor protein, translationally-controlled 1)
- HSPA5 (heat shock protein family A (Hsp70) member 5)
- NPEPPS (aminopeptidase puromycin sensitive)
- CSTB (cystatin B)
- CCND1 (cyclin D1)
- RPL35A (ribosomal protein L35a)
- RPL34 (ribosomal protein L34)
- IFI27 (interferon alpha inducible protein 27)
- TM4SF1 (transmembrane 4 L six family member 1)
- YWHAZ (tyrosine 3-monooxygenase/tryptophan 5-monooxygenase activation protein zeta)
- CD2AP (CD2 associated protein)
- TOP1 (DNA topoisomerase I)
- SOX4 (SRY-box transcription factor 4)
- FAM3C (FAM3 metabolism regulating signaling molecule C)
- WSB1 (WD repeat and SOCS box containing 1)
- RPLP1 (ribosomal protein lateral stalk subunit P1)
- ISG15 (ISG15 ubiquitin like modifier)
- IFI6 (interferon alpha inducible protein 6)
- RPLP2 (ribosomal protein lateral stalk subunit P2)
- RPS24 (ribosomal protein S24)
- GNAS (GNAS complex locus)
- PTPN12 (protein tyrosine phosphatase non-receptor type 12)
- ITCH (itchy E3 ubiquitin protein ligase)
- PGK1 (phosphoglycerate kinase 1)
- BASP1 (brain abundant membrane attached signal protein 1)
- ARID4B (AT-rich interaction domain 4B)
- FAM162A (family with sequence similarity 162 member A)
- KDM5B (lysine demethylase 5B)
- AHNAK (AHNAK nucleoprotein)
- HMGA1 (high mobility group AT-hook 1)
- LY6E (lymphocyte antigen 6 family member E)
- IGFBP3 (insulin like growth factor binding protein 3)
- STRN3 (striatin 3)
- S100A10 (S100 calcium binding protein A10)
- MBOAT2 (membrane bound glycerophospholipid O-acyltransferase 2)
- IFITM3 (interferon induced transmembrane protein 3)
- MDK (midkine)
- TPM4 (tropomyosin 4)
- RPS6 (ribosomal protein S6)
- IFITM1 (interferon induced transmembrane protein 1)
- RPS21 (ribosomal protein S21)
- P4HA1 (prolyl 4-hydroxylase subunit alpha 1)
- TMEM165 (transmembrane protein 165)
- CTSD (cathepsin D)
- TMEM123 (transmembrane protein 123)
- ARHGAP29 (Rho GTPase activating protein 29)
- BZW1 (basic leucine zipper and W2 domains 1)
- VIM (vimentin)
- RAB11FIP1 (RAB11 family interacting protein 1)
- LMAN1 (lectin, mannose binding 1)
- RPL31 (ribosomal protein L31)
- S100A9 (S100 calcium binding protein A9)
- HLA-A (major histocompatibility complex, class I, A)
- TSC22D2 (TSC22 domain family member 2)
- EPCAM (epithelial cell adhesion molecule)
- RIOK3 (RIO kinase 3)
- RBPJ (recombination signal binding protein for immunoglobulin kappa J region)
- CNOT2 (CCR4-NOT transcription complex subunit 2)
- RPL12 (ribosomal protein L12)
- TANC2 (tetratricopeptide repeat, ankyrin repeat and coiled-coil containing 2)
- RBM25 (RNA binding motif protein 25)
- RPS19 (ribosomal protein S19)
- PRRC1 (proline rich coiled-coil 1)
- RPS29 (ribosomal protein S29)
- RPS25 (ribosomal protein S25)
- RPS16 (ribosomal protein S16)
- AP3B1 (adaptor related protein complex 3 subunit beta 1)
- NDFIP1 (Nedd4 family interacting protein 1)
- SACK1A (scaffolding CK1 anchoring protein A)
- S100A11 (S100 calcium binding protein A11)
- KDM3A (lysine demethylase 3A)
- PLAUR (plasminogen activator, urokinase receptor)
- F11R (F11 receptor)
- RPS14 (ribosomal protein S14)
- RPL27A (ribosomal protein L27a)
- RPL8 (ribosomal protein L8)
- RPL26 (ribosomal protein L26)
- LGALS1 (galectin 1)
- GPRC5A (G protein-coupled receptor class C group 5 member A)
- ABCA1 (ATP binding cassette subfamily A member 1)
- UBA6 (ubiquitin like modifier activating enzyme 6)
- RPL32 (ribosomal protein L32)
- FUT8 (fucosyltransferase 8)
- RTN4 (reticulon 4)
- OSBPL3 (oxysterol binding protein like 3)
- MYL12A (myosin light chain 12A)
- F3 (coagulation factor III, tissue factor)
- BMPR2 (bone morphogenetic protein receptor type 2)
- RPL23 (ribosomal protein L23)
- SMURF1 (SMAD specific E3 ubiquitin protein ligase 1)
- KMT2E (lysine methyltransferase 2E (inactive))
- RPS23 (ribosomal protein S23)
- TAX1BP1 (Tax1 binding protein 1)
- ZFP36L1 (ZFP36 like 1 zinc finger CCCH-type)
